Gene list: Arsenic-Induced Histone H3 Displaces GSE135637 3
Species: Homo sapiens
Database: Enrichr library RNAseq Automatic GEO Signatures Human
Study: GSE135637
Set type: genes differentially expressed between conditions of a GEO RNA-seq study

Up-regulated or higher (250):
PTGES, NT5C3A, TM9SF2, IFI6, SPRY4, NPC1, SEL1L, RGMB, PDE4DIP, DOCK2, EYA4, FAT3, XAF1, DUSP4, IFIT3, SLC38A5, IFIT2, KLF4, EDIL3, MARK1, UFM1, IL6, COL5A2, EPHA4, DNAJC3,
AXL, IPO11, DKK3, GBP4, ABL2, DDX60, DTX3L, RND3, FOSL1, IFIT1, RAB27B, CD44, IFI27, TNC, SERPINE2, ADAMTS12, CCBE1, RSAD2, IL6ST, PCGF5, MTMR6, SPRY2, EYA2, G0S2, SPOCK1,
GPNMB, LGALS9, SAMD9, SOAT1, LRCH2, OSBPL3, ZNF711, SRGN, ITGA6, TNPO1, CD55, USP12, HEXB, COL8A1, ARFGEF2, MAFB, SLC30A1, KPNA3, WARS1, PTX3, SYK, PLAU, RC3H2, IL24, B2M,
IGFBP7, CD24, FLRT2, ANGPTL4, BOLA1, BZW1, FZD4, ITM2A, GDF15, IFI44, DCBLD2, ZNF804A, SAMHD1, EGFR, IFIH1, NTN4, SP110, PCDHGB5, RALGAPB, TGFBR1, IFITM1, ENC1, MICAL2, MX2, VEGFC,
BORA, HERC5, HECTD1, PLCXD2, CPLANE1, SLC37A2, RAPH1, GRB10, IRX2, F2R, EPSTI1, MGMT, CDKN1A, NBPF10, HHAT, SDC4, TXNIP, NRP1, AC009950.1, TRIM14, NCF2, CADM3, IFI44L, STC2, SFRP1,
GYPC, ZC3HAV1, KCTD12, MCAM, PARP9, MAP1B, THBS2, ITGA4, ACKR3, GREM1, B4GALT5, MXRA5, DNER, ANKRD1, TGFBI, IRS1, TENT2, PRSS23, FAM20C, EIF5, SLFN5, PAIP1, KLF10, STAT1, GMFB,
IFIT5, CCL5, NT5E, CTSL, LAMC1, TRPC4, HSPH1, PLPP3, ADGRL2, SNX19, TFRC, FGF2, CFAP251, OASL, GNA13, HTRA1, FBXL3, ELF1, DDX60L, TRIM22, BMPER, SLC12A7, TSC22D1, ITGB3, GALNT3,
NR3C1, SLC38A2, SERINC3, SLC7A4, CAMSAP2, ISG15, ZNFX1, NNT, PSG5, LSM12P1, TGFB2, ARHGEF28, PARP14, FN1, DUSP10, NCAM1, CMPK2, MTMR2, TMTC1, MME, USP18, EPAS1, MEDAG, LRRK1, EPHA2,
CANX, APOL6, LITAF, EFNA5, FNDC3A, LNPEP, FABP5, SAMD9L, IL7R, ZC3H12C, OAS2, CCN3, RIGI, MDM2, LHFPL2, PHLDA1, THBD, CCND1, HERC6, SMG7, CYBRD1, SLC7A5, FNIP1, COL5A1, CYP1B1,
TCEA1P2, TMEM47, ERAP1, MX1, PMAIP1, EMB, EFEMP1, LAMB3, TAOK1, LRATD2, MT-ND4L, PLSCR1, CDH11, SLC3A2, OAS3, AC008522.1, KRT17, OAS1, ANTXR1, NBPF14, TNFAIP3, PDE4D, F3, CD274, COCH

Down-regulated or lower (250):
ABCA7, ACADVL, ADAM33, ADAMTS7, ADD2, ADGRB2, ADGRL1, AHSA2P, AKR1C3, AMH, ANKRD13B, ARHGEF25, ARRB2, ASS1, ATF6B, ATG16L2, B4GALNT1, B4GALNT4, BACC1, BCAM, BLOC1S1, BOLA2, BRICD5, BRSK2, C14orf39,
C1QL1, C1QL4, C21orf58, C3, CBX2, CCDC124, CCDC28B, CCDC61, CCHCR1, CCL2, CCNL2, CD151, CDC37, CDK10, CDK5RAP3, CDKN2A, CEBPD, CENPT, CEP131, CFB, CHAF1A, CHD3, CHRD, CHTF18, CIMIP2A,
CLASRP, CLSTN3, CLU, CNTNAP1, CNTROB, COL1A1, COL6A2, CORO6, CROCC, CSRP2, CTB-50L17.10, DBNDD1, DDAH2, DDX11, DEPP1, DLX4, DMAP1, DMPK, DVL2, EBF4, ECHDC2, EFNB3, EGFL7, EGR1, EHBP1L1,
EML3, ENGASE, EPS8L1, EPS8L2, FADS2, FADS3, FAM171A2, FAM193B, FAM229A, FASN, FBL, FBXL6, FER1L4, FGFR4, FOS, FOSB, FOXO4, GABBR1, GAMT, GATD1, GFPT2, GIGYF1, GNB3, GNG7, GSDMB,
GSDMD, H1-0, H1-10, HAPLN3, HCFC1R1, HDAC5, HES4, HMG20B, IER2, IL32, INAFM1, INF2, INSIG1, ISYNA1, JMJD7-PLA2G4B, JSRP1, JUN, JUNB, JUND, KCP, KIFC2, KIRREL3, KLHL17, KMT5C, KNOP1,
KRI1, LENG8, LIG1, LLGL2, LTBP4, MACROD1, MAN2C1, MANF, MAP7D1, MAPK8IP1, MAPK8IP3, MAPT, MARCKSL1, MC1R, MEIS3, MICAL1, MICALL2, MIF, MMACHC, MMP19, MRI1, MROH6, MSH5-SAPCD1, MSLN, MTA1,
MXD3, MYO1D, MYRF, MZF1, MZT2A, NASP, NBEAL2, NDUFA2, NISCH, NKX2-1, NLGN2, NOP56, NOXA1, NRGN, NSUN5P1, NSUN5P2, OSBPL5, P2RY11, PCBP4, PDGFRB, PDZK1IP1, PGGHG, PIF1, PILRB, PLD2,
PLD3, PLEKHG4, PLXNB3, PNPLA2, PODXL2, POLD1, PPP1R12C, PRDX1, PRR36, PTOV1, RAC3, RECQL4, REEP2, RHPN1, RING1, RNASEK-C17orf49, RP4-706A16.3, RPL17-C18orf32, RPL22L1, RPL36, RPS8, RRBP1, RRP7BP, RTN2, SAA1,
SAA2, SAT1, SBK1, SCRN2, SEMA3B, SEMA6B, SENP3-EIF4A1, SERF2, SF3A2, SFI1, SGSM2, SGSM3, SHF, SLC22A17, SLC26A10P, SLC4A11, SMARCD3, SNRNP70, SNX22, SOCS3, SOX12, SPC24, SPEG, SREBF1, SSBP3,
STRA13, SYNGR3, TACSTD2, TAF15, TCIRG1, THAP7, TLCD2, TLE2, TMA7, TMEM158, TMEM256, TMEM52B, TNK2, TNNT1, TONSL, TPM2, TRABD, TRIP10, TTLL3, TUBGCP6, WASH6P, WASHC1, WRAP53, XRCC3, YJEFN3
